CRCGN015_HEPG2_48H:F05
Homo sapiens, Harmonizome dataset Carcinogenome Chemical Perturbation Carcinogenicity Signatures

BRD-K63993117 34.16 um perturbation at 48 h in HEPG2 (Carcinogenome)

Set type: small molecule perturbation
Association: gene-small molecule perturbation associations by differential expression of gene following small molecule perturbation
Measurement: gene expression by L1000 assay

Increased expression (7):
LOC122526780, NOL3, AAMDC, CLNS1A, ALG8, NARS2, SYNE2

Decreased expression (5):
- S100P (S100 calcium binding protein P)
- HEATR1 (HEAT repeat containing 1)
- HSD17B10 (hydroxysteroid 17-beta dehydrogenase 10)
- ALDH1A1 (aldehyde dehydrogenase 1 family member A1)
- MT1X (metallothionein 1X)
